Organism: Homo sapiens
Source: Harmonizome dataset Carcinogenome Chemical Perturbation Carcinogenicity Signatures
Set type: small molecule perturbation
Association: gene-small molecule perturbation associations by differential expression of gene following small molecule perturbation
Measurement: gene expression by L1000 assay

Increased expression (23):
DYNLT3, NUDT9, CBR3, CCNF, NOTCH1, PEX11A, PPARG, CIAO3, EVL, ABCC5, HERC6, INPP4B, CHN1, VGLL4, KIF5C, E2F2, CEMIP2, HLA-DRA, TIMM22, NUDT13, PLSCR3, ECD, TGFBR2

Decreased expression (22):
ADI1 TLR4 SLC7A5 PCNA LDHD YME1L1 HERPUD1 DERA RFC2 CDC20 THAP11 ATP6V1D FBXO7 HMGCS1 CCNB2 CASP7 FGFR4 CDC25B CCNB1 PRPF4 TLCD3A ZMIZ1

Set: CRCGN009_HEPG2_24H:H10
diphenhydramine 5.03 um perturbation at 24 h in HEPG2 (Carcinogenome)
